Organism: Homo sapiens
Source: Harmonizome dataset CMAP Signatures of Differentially Expressed Genes for Small Molecules
Set type: small molecule perturbation
Association: gene-small molecule associations by differential expression of gene following small molecule perturbation
Measurement: gene expression by microarray

Increased expression (99):
TRIM29 CDC25A ZNF484 KHSRP ABCB8 BEGAIN PRKCQ NDUFA2 FRMD4B CRHR2 RNF126P1 SERGEF CLEC4M KLHL20 DYRK1B SLC30A3 TM4SF5 SLC9A5 NR1I2 STXBP6 BAZ2A RASGRP2 CYTH4 CNTN5 AHNAK2
GABBR2 CIITA IL1RN NAA80 GOLGA2P5 ABCA7 RASL11B BCL2L10 HOXA10 LEPR PDZK1IP1 GUK1 TEF AGAP2 PDE4C ZNF589 IGF1R VAV2 HFE AGO4 NFATC3 MCPH1 OGG1 FST MST1L
RFXAP CNTFR VIPR1 PKNOX2 RPS6KA6 MOXD1 CFLAR ANGPTL2 SHANK2 NPTX1 BTG2 S100A12 TCP10L NRG2 PIK3CD CD82 MS4A2 EN2 ERCC2 TAOK1 HP NNAT UTS2 AHNAK ADM2
CA9 SIRT4 PARP3 ZNF37BP KLRD1 MT3 TM4SF4 CBL MLXIP SPDEF SLC35G2 PDE4B SAG LAT2 PTPRCAP GJD2 LENEP CELA3A DGAT1 CD300A MUC5AC ATAT1 RBFOX1 ZC3H7B

Decreased expression (98):
RP2 VPS50 PALM ZNF675 PARPBP SIRT6 GRB7 RIBC2 R3HCC1L ARMC6 SMIM14 TRPV6 SMARCD3 ZC3H12A ARID3B TFAP4 NPIPB15 HOXC10 RAB3D LHX1 SLC12A5 SLC68A1 WDR91 HTR1E C1QTNF3
H2BC4 FZD4 SLC16A10 DNAJC24 PRKRIP1 PADI1 ELOVL4 OAS3 POLL EXO5 TOP6BL VGF BCAS1 ZNF365 LRRC37A2 SCGB2A2 MUC3A DYSF HIVEP1 PAIP2B ACSL4 ZNF468 SNX16 BCL11B USP27X
KCNS1 ZNF268 ZNF623 SP1 LAMA3 YAP1 PLEKHA6 MNX1 GPATCH2L MFSD12 P3H1 MRNIP LMBR1L TOM1 TRIM21 FKBP10 EFNA3 F3 BAHCC1 MATCAP2 ARHGEF1 C19orf73 ZBTB39 ZNF189 EMSY
TMPRSS3 PRKX TGFB1I1 PROS1 SPINK5 CCDC68 ALG12 FBXO31 AFAP1 TFF2 OSMR ASB9 CBX8 PCDHB8 IPO8 KCNN4 MCC ZNF862 DYRK3 USB1 SLC44A1 FAM30A SLC26A6

Gene list: lomefloxacin-2310
